# AE-52-XF72_10uM

Organism: Homo sapiens
Source: Harmonizome dataset NIBR DRUG-seq U2OS MoA Box Gene Expression Profiles
Set type: drug perturbation
Association: gene-drug perturbation associations by differential expression of gene following drug perturbation
Measurement: gene expression by RNA-seq

Dose=10uM, Dichlorphenamide, Carbonic Anhydrase Inhibitors targeting CA1, CA3, CA4, CA5A, CA8, CA11, CA12, CA5B, CA10 (Novartis, 3038)

Increased expression (2):
CST3, APRT

Link: https://pubchem.ncbi.nlm.nih.gov/compound/3038
